Organism: Homo sapiens
Source: Enrichr library LINCS L1000 Chem Pert
Set type: genes differentially expressed after treatment with a drug or compound
Resource: https://clue.io/

Up-regulated or higher (78):
ABR, ACOX1, ACTL6B, ADCYAP1, ADH5, ANKRD12, APOF, ARAP2, ARHGAP12, ASRGL1, ATP2B3, BICRAL, C2CD5, CASKIN2, CBLL1, CCDC85B, CD40, CD81, CDC14A, CDH3, CDHR1, CEP76, CHRDL1, CIZ1, CLN3,
CLPX, CLTA, COPZ1, CPD, CRBN, CRISP3, CTSL, DLGAP4, DNAJC6, DNMT1, DSP, DTL, DTNA, ELK4, EP300, FAH, FBXO9, FSD1, GMNN, GNAI2, GNB5, GP9, HAVCR1, HBB, HNRNPA3,
IFNAR1, IL1A, ISYNA1, JUN, NAXD, NOP14-AS1, NOTCH1, NOX1, OXA1L, PDE4DIP, POLD4, PPFIBP2, PPIE, PRB1, PSORS1C2, PTGDR, PTPRF, SIGLEC8, SLC25A13, SNCA, SPICE1, TBX2, TCF12, TRIM13, USP22,
WASHC3, WFDC8, XK

Down-regulated or lower (72):
LHX1, LPGAT1, IFNA2, GATA3, ZNF451, CENPC, DNPH1, DMAC2, TSPOAP1, SNTB2, BSPRY, NPR2, ATXN7L1, RC3H2, CHRD, QTGAL, RACK1, GYS1, HFE, DOCK9, VAMP3, ADAP1, IL16, EXOSC5, CEP85,
ANGPT2, CDC14B, ECM1, EML3, ARPC2, ARHGAP35, DYNC2LI1, CEP57, NRAS, HLA-DRA, CEACAM5, ATP6V1C1, ST6GAL1, CMA1, ITGA5, CREBL2, BCLAF1, MYO1F, APMAP, ITGA6, CTNND1, MACF1, CYLD, OPLAH, MROH9,
IL13RA1, FNBP1, EPB41L1, LHCGR, ACSBG1, ABHD2, HNRNPH2, CDK10, COG7, BNIP3, RXYLT1, ECEL1, ASPN, HADHA, NRG1, SEC61A2, ATG12, KHDRBS3, CCDC25, ETF1, PRY, KAT7

Gene set: CPC006 SKM1 6H-dl-pdmp-64.0
